Gene list: TRIB3
Organism: Homo sapiens
Source: Enrichr library LINCS L1000 CRISPR KO Consensus Sigs
Set type: genes differentially expressed after knockdown, knockout, mutation or overexpression of the named gene
Resource: https://maayanlab.cloud/sigcom-lincs/#/Download

Up-regulated or higher (241):
AAMDC ABL1 ACSL1 ACSL3 AFP ALOX15B ANGPTL4 ANO3 ANPEP ANXA11 APOBEC3G APOLD1 ARFIP1 ARHGAP29 ARMCX2 ATP5ME ATP7A AUH AURKAIP1 AZGP1 BANF1 BASP1 BCAS3 BHLHE41 BMP2K
C2CD2 CALM3 CAPN3 CAVIN3 CCL20 CCN5 CCNF CCNG2 CD164 CD36 CDA CDC20 CDH1 CDH6 CEMIP CFB CFI CGA CILP CITED2 CLEC3B CLU COA3 COG2 COX17
COXFA4L2 CPB1 CPE CRABP1 CRABP2 CREBL2 CREG1 CXCL12 CYBA CYCS CYTL1 DACH1 DCLK1 DDX60 DHRS2 DLK1 DNASE1L1 DNMT3B DUSP1 DUSP2 EML3 FAIM FKBP11 FLT1 FOLR1
FSCN1 FZD4 GADD45B GADD45G GAL GALNT12 GASK1B GPER1 GRAMD1C GSTT1 GUCY1A1 GUCY1B1 HERC6 HEXIM1 HEY1 HLA-DQB1 HMGN3 HOMER3 HOXC10 HSPB8 HSPE1 IARS2 IFI27 IFI35 IFI44
IFI6 IFIT1 IFITM2 IFITM3 IKBKE IMPA1 ING3 IPO13 IQGAP2 ISG15 ITPR1 JCHAIN JUNB KCNJ2 KCNN2 KCNS3 KCTD3 KDELR3 KIF1B KRT15 KYNU LAMP2 LIMA1 LOX LRBA
LRP2 LRRC17 LSM5 LSP1 LY75 LYN LYPD1 MAGEA1 MAL MARCKS MCTP1 MECOM MGST2 MPC1 MRPL23 MRPL40 MSLN MSMB MT1E MYLIP MZB1 NADK NANS NCOR2 NDFIP1
NDUFAF3 NME5 NNMT NOAZFP NR4A2 NREP NUCB2 NVL PAAF1 PAN2 PCP4 PDE10A PDE1A PDE2A PDGFRL PDZK1IP1 PELI1 PER3 PIEZO2 PIN1 PKIA PLAC8 PLCL2 PLK2 PLXDC1
PLXND1 PMM2 PPP1R15A PPP1R3C PPP2R3C PRDX2 PRDX6 PRKAR2B PRR7 PRUNE2 PTPRN2 PVALB RAB5IF RBPMS RCAN2 RFX5 RGS5 RHOB RNF139 RTN2 RTP4 RUFY3 SAT1 SCAND1 SCARB2
SCGN SELENOW SERPINB3 SERPINB4 SERPINI1 SH3TC1 SIRT3 SIX1 SLC2A5 SLC38A2 SMCO4 SMPDL3A SNX11 SP140L SPAG7 SPG11 SPINK5 SPRY1 STS TARP TBXA2R TM4SF1 TMEM131L TMEM14B TMT1A
TNFSF4 TOB1 TPD52 TSPYL1 TWIST1 TXNIP UBE2D1 UTP3 UVRAG VILL VNN1 ZBTB10 ZBTB20 ZDHHC11 ZNF140 ZNF189

Down-regulated or lower (248):
ABHD4, C1R, AP5M1, ALDH1A2, ZDHHC6, LBP, NKG7, WASF1, GAPDH, MKNK1, CD58, CTSV, LASP1, GATM, FJX1, KRT7, MAMLD1, PSAT1, SLC47A1, ABCC3, LGALS3, RAMP1, F3, PCGF2, ACSF2,
TRIM16, MSX1, LPP, CDC42SE1, ANXA1, TRIP6, WNT5A, FASN, SLF2, CYP1B1, GZMA, PLK1, ALCAM, NCAPD2, FOXA2, GRIA2, DENND2D, CD53, COL4A5, CLDN1, RBP1, HOMER1, NUPR1, BLNK, GPRC5A,
PSMD5, CES1, VAMP1, NDNF, DKK1, PEG3, HOPX, AHR, C1S, DUSP4, LMO3, RCOR1, NR2F1, TM4SF4, ITGB4, PRAME, NELL2, AK4, AMIGO2, CDC25B, S100A9, DYNC1I1, EPHB3, CIAPIN1, MOK,
GPX2, TRIB3, SRGN, GMFB, GPNMB, SLC24A3, SALL1, COQ9, RASSF2, LITAF, KRT8, S100A12, CPA3, ANXA2, AMPH, CD48, CCR1, AREG, TRIB2, SLCO1B3, SLC5A6, NPAS2, PAPPA, TACSTD2, GPM6A,
BAMBI, SLC7A5, ADAT1, SLC7A7, BHMT2, AKR1B10, CST6, EZR, GPM6B, GNLY, FGFR3, CST1, GOLGA8A, MID1, EDN3, GABRP, KCTD5, DIRAS3, NPY1R, PSMF1, CX3CL1, PID1, MLXIP, TFAP2C, SCRG1,
NUTF2, DCP2, GSTM3, RAB40B, KDSR, MMP11, S100A3, GSDME, ALDOB, SERPINF1, SERPINE2, DHTKD1, CLC, IGFBP4, ELK3, ATP6V0D1, S100P, CXCR4, EMP2, ARPC1B, MAPK9, SFRP1, TGM2, TIMM9, GATA2,
TUBB6, FERMT2, AQP1, EGFR, S100A2, THBD, RBMS1, NPTXR, HPGD, EIF2S3, DLG5, MCUB, CCL5, PIP5K1B, INAVA, CTSK, NKX2-2, PTCH1, DEFA4, CEACAM6, EMP3, IL13RA2, SRPX, PRNP, S100A8,
HSPA13, TIAM1, DNM1L, MYH10, CERK, IGF1, SPINT2, ADH1B, KRT81, MMP1, VCL, NR0B1, RAB21, NEBL, FGB, PLAU, TMCC1, MELK, KANK2, TCAF1, PLLP, DNAJC6, ZFP36L1, PRL, RBBP4,
TSPAN13, GRB7, RBM26, HSPA2, CASP2, COG7, IGSF3, LAMC2, DLX5, REG3A, SORL1, JAK1, PLXNB2, CYP24A1, ID4, CAMK2N1, PBX1, PROM1, BCHE, SDC1, LGALS1, SHCBP1, LEPR, CBFB, GJA1,
FADS2, BID, JAM2, LMO4, XYLT1, GPR171, LHFPL6, TMX4, CH25H, PTPRE, HMGCR, SCNN1A, AADAC, TFRC, RPIA, SCGB1A1, MATN2, PNMA8A, C4BPA, STOML2, CALML5, UGDH, LRP4
